# CPC012 MCF7 6H-BRD-K82837433-10.0

Organism: Homo sapiens
Source: Enrichr library LINCS L1000 Chem Pert
Set type: genes differentially expressed after treatment with a drug or compound
Resource: https://clue.io/

Up-regulated or higher (44):
GADD45B, CCL17, ENSA, AMDHD2, BNIP3, CLTA, ZNF821, BRAP, BATF, FLJ42627, RFX5, AASS, COLGALT2, GHR, BIRC2, NKAPD1, CLU, TCP11L1, KIR2DS5, ZNF148, GTF2H3, FAIM, TLCD3A, STK38, STIMATE,
DCAF11, ADH5, NIPSNAP1, LHFPL6, AK2, GRN, ADRA1A, CEP68, MIA2, ATOX1, CUL4B, APC2, COL4A3, ERAL1, IFT122, ABCA4, PWP1, DCK, NR4A3

Down-regulated or lower (21):
- EIF3G (eukaryotic translation initiation factor 3 subunit G)
- MPP3 (MAGUK p55 scaffold protein 3)
- IFNA2 (interferon alpha 2)
- ZNHIT2 (zinc finger HIT-type containing 2)
- LSR (lipolysis stimulated lipoprotein receptor)
- ZNF783 (zinc finger protein 783)
- ZNHIT6 (zinc finger HIT-type containing 6)
- OR2W1 (olfactory receptor family 2 subfamily W member 1)
- RPN1 (ribophorin I)
- OXCT1 (3-oxoacid CoA-transferase 1)
- OR7C1 (olfactory receptor family 7 subfamily C member 1)
- ZNF79 (zinc finger protein 79)
- BAZ2A (bromodomain adjacent to zinc finger domain 2A)
- MYL9 (myosin light chain 9)
- HSPA13 (heat shock protein family A (Hsp70) member 13)
- ATP6V0C (ATPase H+ transporting V0 subunit c)
- ZC2HC1C (zinc finger C2HC-type containing 1C)
- HROB (homologous recombination factor with OB-fold)
- DAXX (death domain associated protein)
- KLK8 (kallikrein related peptidase 8)
- C6orf62 (chromosome 6 open reading frame 62)
